Organism: Homo sapiens
Source: Enrichr library Sciplex Drug Perturbation Signatures 2025
Set type: genes differentially expressed after treatment with a drug or compound
Resource: https://jaspar.elixir.no/

Up-regulated or higher (500):
ABL1 ABTB2 ACER3 ACOD1 ADAM23 ADAM9 ADNP AFG2A AGR2 AHNAK2 AKAP13 AKR1B10 AKR1C1 AKR1C2 ALDH1A1 ALDH3A1 ALG8 ANKRD26 ANKRD30A ANXA2 AOPEP AP2M1 APPBP2 ARHGAP11B ARL6IP1
ARMC9 ARMCX5-GPRASP2 ARPC3 ASPM ATAD2 ATAD2B ATF7IP2 ATG7 ATP2B4 ATP6V0A1 ATP6V0E1 ATRX ATXN10 AVEN BASP1 BAZ1B BAZ2A BAZ2B BCKDHB BFAR BICD1 BLTP2 BMPR1A BPTF BRCA1
BRCA2 BRI3BP BRMS1L BSG BTG1 BTRC BUD23 CACNA1D CADM2 CALM1 CAVIN1 CCDC47 CCDC92 CCT7 CDK12 CDK19 CDK5RAP2 CEBPZOS CELF1 CENPF CENPK CEP120 CEP128 CEP350 CEP89
CHD1 CHEK1 CKAP4 CLEC16A CLIP1 CLPTM1 CLTA CLTC CMIP CNOT2 COA1 COL5A2 COPE COX8A CPNE1 CPNE3 CPNE4 CPNE8 CPSF2 CREB1 CREM CRIM1 CRLF3 CTNNA1 CUL3
CUL4A CWC27 CYB5R4 CYP20A1 CYRIB DDX3Y DDX56 DENND1A DHX29 DHX9 DIAPH1 DIS3L DLG1 DNM1 DNMBP DOCK7 DST DYNC2H1 EEF2K EIF2AK4 EIF2S1 EIF4G3 EIF5AL1 EIF6 ENAH
ENO1 EPB41L1 EPDR1 ERC2 ERH ESF1 ETFB FADS2 FAHD1 FAM120C FAM177A1 FAM50A FAU FBL FCHO2 FCHSD2 FGD6 FKBP4 FLII FLNA FLNB FLVCR1 FRYL FTL GAPDH
GCNT2 GDNF GFPT1 GLB1 GLG1 GLS2 GNAS GOLGB1 GOLPH3L GPC6 GRB2 GRK5 GTF2F1 GTF2H3 H2AZ2 H3-3B H4C3 HADHA HARS1 HAVCR1 HCFC1 HDAC8 HM13 HMMR HMOX2
HNRNPU HPS5 HSD17B12 HSP90AA1 HSP90B1 HSPBAP1 HSPH1 HUWE1 IARS1 IER5L IGF1R IGF2BP1 IGSF11 IL18 ILF3 IMMP1L INTS2 INTS6 INVS IPO5 IQGAP1 ITGB1 ITGB3BP JAK1 KCNJ6
KDELR1 KHDRBS1 KHSRP KIAA1549 KIF20B KIF5B KLHL22 KMT2A KNOP1 KPNB1 KRT18 KRT8 KRT81 KTN1 LARS2 LATS1 LDHA LGR4 LOC112694756 LRP10 LRRC23 LRRC69 LYPLA1 MAGI3 MAP1B
MAP3K11 MAP3K20 MAP7 MARCKS MASTL MCMBP MED13L MED15 MED27 MEF2A METTL2B MGST1 MIA2 MICAL3 MIS18BP1 MKI67 MLEC MMAB MORC4 MRPL19 MRPL41 MRPS25 MSRB3 MUC5AC MYCBP2
MYO10 MYO19 MYO1B MYO9B MYOF NAMPT NAP1L1 NASP NCOR2 NDC1 NEBL NEDD1 NEK8 NELFE NEMF NEU3 NF1 NFATC3 NFS1 NHERF1 NIPSNAP1 NME1 NOP56 NPAS2 NQO1
NR3C1 NRAS NRP1 NT5C2 NTN4 NUCB1 NUP98 ODR4 OPA3 OPHN1 OS9 OSBPL1A P4HA1 PA2G4 PAWR PBRM1 PBX1 PBX3 PCBD2 PCDHB11 PCNT PCNX1 PDE4B PDIA6 PDS5A
PDSS2 PFDN1 PFN1 PHGDH PIAS1 PKM PLD3 PLEKHA5 PLEKHA6 PLEKHA7 PLIN3 PLK1 PLOD2 PLP2 PNPT1 POLA1 POLR1D POLR2E PPARG PPFIA1 PPIB PPP1R13B PPP3CA PPT1 PRC1
PRDX1 PRKX PRMT3 PRR11 PRRC2B PRSS23 PSMA7 PSMB7 PSMC4 PSMD11 PSMD8 PSME4 PTGES3 PTPN11 PTPN18 PTPRG PTPRJ PYGB RBBP7 RBL1 RBMS2 RC3H1 RCL1 RDH11 REEP3
RERE RFX3 RGS20 RHOBTB1 RIC8B RNASE12 RNASE3 RNF138 RNF213 RNFT2 ROCK2 RPL10A RPL29 RPL35 RPL37 RPL4 RPL6 RPLP2 RPS15 RPS2 RPS23 RPS25 RPS5 RPS6KA3 RPS7
RRBP1 RSRC1 RTN3 RTTN S100A10 S100A4 S100A6 SAR1B SBF2 SCAP SCD SCRIB SEC24B SELENOF SEPTIN9 SERPINB6 SETD2 SETD7 SFT2D2 SFTPA2 SFXN1 SH3PXD2A SIPA1L3 SLC10A7 SLC12A2
SLC20A2 SLC26A11 SLC31A1 SLC35F6 SLC39A11 SMARCA2 SMARCA4 SMARCC2 SMC1A SMG7 SMIM44 SNRNP200 SNRNP40 SNRNP70 SNX24 SP3 SPATA17 SPTBN1 SPTLC1 SPTLC2 SQLE SRRM2 SSRP1 ST3GAL4 STAU2
STK32B STX3 STXBP5 SUMF2 SUPT6H SWAP70 SZRD1 TACC3 TAF3 TBC1D5 TBCD TBX18 TCERG1 TCF12 TDG TGIF1 TGOLN2 THSD7A TIMELESS TIMP2 TKT TM4SF20 TMCC1 TMEM165 TMPO
TNFRSF21 TNPO3 TNRC6B TOP2A TOP2B TPGS2 TPI1 TPR TRIM16 TRIO TRIP12 TRMT61B TSTD2 TUBB6 TYW1B UBASH3B UBB UBE2E1 UBP1 UBR2 UBR5 UBTD2 UBTF UBXN7 UGGT1
UGP2 URB1 UTRN VCL VCP VDAC1 VPS72 VRK3 WAC WDR20 WDR72 WDR89 WNK1 XRCC6 XRN1 YLPM1 ZDHHC21 ZFC3H1 ZMYND8 ZNF236 ZNF251 ZNF281 ZNF75D ZRANB3 ZZEF1

Down-regulated or lower (500):
DPY19L3 PTK2 BICRAL CRY1 PLXNA2 TUBB4B KIF16B MTMR12 NCOA3 TTC28 ANKRD28 AVL9 CKAP5 CCS BCAS3 SLC17A5 SREBF2 AUH SLC2A13 TNFRSF10B TBC1D4 RPL7A GNL3L ITSN2 TFPI
PLCB4 LPP ARFGEF1 PM20D1 GABRB3 PDE10A KMT2C APP SPIDR WRN CUX1 KIF21A AUTS2 PKN1 EZR CPT1A TOP3A SOCS5 PHLPP2 PRKCA BICC1 PLCB1 CAMK2D LRP8 FAM13B
PAQR5 MTDH PPP6R2 ARIH1 SMC6 RPLP0 PACS1 CELSR2 SH3D19 MYO1E KIFC3 RTF1 TRA2A GTF2I FOXK2 EXT1 P4HB STRBP RALGAPB IQGAP2 KIAA0232 CERS6 SSU72 ZBTB4 NUDC
TBC1D8 SEMA4B ACTN1 VIM DGKH METTL16 LIMCH1 ELOF1 LUC7L3 TNFRSF10D PATJ DCP1A PREPL RANBP10 RIOK3 OSBPL9 ITGB4 VRK2 SON IQCJ-SCHIP1 SLC25A12 IMMP2L CANX ARHGAP35 CTCF
NTS PSPH PLPP2 TPT1 PTGES2 ZNF346 GPHN SEPTIN6 BCL2L1 MFHAS1 CDK13 MKLN1 WDR43 GPRC5A MTCH2 CHPT1 PTPRK FRMD5 PROC KIDINS220 CBFA2T2 FAR1 SIPA1L1 SLC6A4 RNF145
MDM2 TTI1 RPS8 AFF1 AP3B1 VCAN IQSEC2 MVP SYBU CPEB4 THEM4 PRNP RHPN2 MAP4 PLCE1 SLC35F3 ZFAND3 PON2 ACACA RPS9 ARHGAP21 ACSL3 KLHL8 ABLIM1 SUMF1
TNRC18 WDPCP ECI1 HIF1A AGO2 TNS3 DSTN TOP6BL IGFBP4 MAP2K6 ZNF609 PCCA MTCL1 MGLL SMAD3 YY1 MACROH2A1 SHANK2 DOCK5 ZNF766 TUBGCP5 PCM1 CA12 MICU1 ST6GAL2
FTO ARB2A TMTC2 NOP58 MISP GNG12 GPRIN3 SLC39A9 GATAD2B TPM1 GGNBP2 NR2C1 SMAD2 DNAJC2 COBL SEC11A IREB2 FBXO11 ADAM10 DMXL2 ATXN2 NDFIP1 TRIM66 POLR3A CNKSR3
COL4A5 TMEM164 MEIS2 ABCC4 GGA2 MYLK RETREG3 FGF13 SNX14 RNF111 CLMN FAM193A SCAF8 GRB14 EFNA5 UBAP1 SERINC5 CSGALNACT1 PTGR1 GNAQ PDLIM1 DNAAF9 ARL15 SMYD3 PIGL
FASTKD1 NFATC2IP TBL1X ELF2 SLC35E1 SYNE2 CHD7 SVIL PCDHB16 NPEPPS SMOC1 HIP1 GNG5 FN1 ACYP2 SMOX UBE3A MTHFD1L LOC102724023 THRB PDZD8 KIF13A LRRC28 TM7SF3 MEGF9
PTPN4 MALT1 UBA2 ATP1B1 YAP1 DDX46 PAPPA CAMK1D RALGAPA1 SIK2 POLR2D OSGIN2 ARHGAP26 RNF115 FNDC3A CD55 ITGA3 LTAP1 PLPP1 MORF4L1 ALCAM UBR4 ZNF518A USP25 ACBD5
CCDC91 PRTG CALR PDE4D LRRK2 ARF4 UBE2G1 FBXW8 NFE2L2 NEB NTMT1 STX5 SGCD SMURF1 PLA2G4A THSD4 CRTC3 TM4SF1 NUCKS1 NINL GRAMD1A RARRES1 ABTB3 SLX4IP COBLL1
SH3RF1 SLC30A6 PEAK1 LDHB SRMS PARP1 DOCK10 ZNF148 LITAF TENT2 FAM107B XPOT KYNU KMT5B ZSWIM6 TANC2 LPGAT1 NRCAM ATP2A2 NCOA2 RPL31 ZNF638 AGAP1 RPSA RPS11
CHORDC1 CNOT10 SPAG9 SERINC1 PHLPP1 PTPRM UTY TXNRD1 CMC1 ARSL PDE8A HIPK2 VSIG10 ACACB C5 DGKD SRGAP1 ABCC3 NRDE2 CDYL TRPM7 JMJD1C DOCK1 KIAA0319 MYO1D
NCKAP1 CARS1 CTSD NSD3 EHBP1 ANKIB1 PUM2 RBFOX3 MAST2 HSPA9 APBB2 SF3B1 FBXO28 TUBB EML4 DUSP5 MLXIP RBPMS PPA2 SYNJ2 PLAUR CNTNAP3B PRG2 SLTM CSTPP1
AKT3 FNBP1 ADAM17 RACK1 FOXO3 DAG1 RPL23 AGFG1 UBAP2 SDC1 GLIS3 NSMCE2 NR4A2 TNRC6A RAB3GAP2 PKP4 STX8 ENSA TTC21B MTUS1 KDM1A TNPO1 TAOK3 STRN3 RAB7A
UBE2D2 UGDH ZMYM2 EDN1 ABCC2 KDM3B PALS2 KLF7 PRKCE BRD4 TTC19 RAB6A USF2 CLASP2 SUPT5H LRBA TMEM44 CNOT1 FGG SPATA6L KLF3 PLEC GPCPD1 ATP9A AKR1C3
PARD3B UBL4A GART SERPINE1 TOM1L1 MCU IL1R1 STAM2 PRR14L CYP24A1 TMOD3 CD44 AP1G1 NMRAL1 DCAF10 G3BP2 PROS1 CST3 RBM20 LPAR1 FMN1 FOXK1 FA2H HP1BP3 NSD2
ATG13 HERC1 PRPF38B GCLM PALB2 NRG1 TASOR2 ASPH GNPDA1 NUMBL TJP1 LHFPL2 GPX2 ABCC1 POLG2 QTMAN TUT4 ARHGEF28 CAPNS1 PRKDC ARFGEF2 RIN2 NGLY1 LONRF2 RAP1B
LRMDA SCFD2 MACROD2 TASOR NPLOC4 SMCHD1 TATDN1 CALU AHNAK IGF2BP2 TRAPPC9 LSM14A DDX50 SCAF11 NECTIN2 FRAS1 VDAC2 FBXL17 ARHGAP5 DENR TFPI2 MUC5B ASAP1 SUCLG2 ASCC3

Gene list: A549 LENALIDOMIDE 10UM 24H
